Silenced gene: AKAP8
Species: Homo sapiens
Database: CM4AI KOLF21J CRISPRi Gene Perturbation Atlas, Harmonizome

Up-regulated genes (228):
AADACL4, AAMP, ACAA1, ACSBG2, AFAP1, AMDHD1, AMH, ANKRD2, APOBEC3A, APOBEC3H, ARX, ASAH2, ASIC3, ATP6V0D2, AXDND1, BAG4, BCL2A1, BFSP2, BLOC1S5, BRICD5, C1orf232, C22orf42, C4orf50, CALCB, CALHM5,
CAMP, CCL25, CCR8, CD33, CDK5, CETN3, CFAP276, CFI, CHRM4, CHRNA10, COL19A1, COL2A1, COL6A5, COLEC12, CORO2A, CORO2B, CST1, CTXND1, CX3CR1, CXCL14, CXCR2, CYP26B1, DARS1, DDN, DEGS1,
DEPP1, DNAAF1, DNAJC5B, DOK7, DPPA3, DSPP, EDN1, EEF1A1, EEF2K, EFCC1, ENPP6, ERMN, EXO5, EXOC3L4, F5, FAAH, FABP1, FAM181B, FAM240A, FATE1, FGF7, FITM1, FOXR1, FRMD4A, FRMD8,
GALNTL5, GATA5, GDA, GLIPR1L2, GNG10, GPR143, GPR150, GPR25, H2AC12, HACD4, HIRA, HKDC1, HOMER3, HPGDS, HS3ST6, IFIT2, IFRD2, IFT27, IMMT, INSYN2B, KHDC3L, KLHDC7A, KRABD1, KRABD2, KRT17,
KRT40, LGALS4, LMX1A, LORICRIN, LRG1, LRP3, LRRC15, LZIC, MAEL, MAGEB17, MAOA, MCCC1, MEGF6, MESP1, MGAM, MIS18A, MIXL1, MN1, MPO, MRAP, MRPL49, MRPS6, MTG1, MTSS2, MUSK,
MYH6, MYH7B, MYL10, MYOM3, NALF2, NARF, NELFE, NFASC, NFILZ, NHERF4, NIPSNAP2, NOTCH2NLR, NPIPB12, NPR3, NXF2B, NXPE2, OCSTAMP, OR10A6, OR1B1, OTOS, PAX6, PCDH12, PCDHA11, PCDHA8, PDCL3,
PDE6C, PDIA2, PDSS1, PELO, PENK, PFDN2, PGLYRP2, PLOD3, POLR2K, PPIL1, PRDX2, PRDX3, PTPN22, PVRIG, RAD21, RAD54L, RHOXF2, RPL26, RPL8, RPP21, RPS16, RPS29, RPS4X, RPS8, RPS9,
RUNX1, SAMD13, SDR16C5, SEC23A, SERINC4, SERPINC1, SIVA1, SLA2, SLC16A8, SNAI2, SPAAR, SSRP1, STK17A, STX11, STX4, SUN3, TAS2R19, TBC1D14, TCEAL1, TEKTL1, TFAP2A, TGM5, THBD, THPO, THRSP,
TIGIT, TKFC, TLNRD1, TMEM150B, TMEM225B, TMPRSS7, TNFRSF14, TRIM61, TSHZ3, TSPAN8, TUBB3, TXNRD2, UBE2S, UGDH, UGT2B4, VMP1, VWA7, WEE2, WNT9B, WT1, YIPF7, ZAP70, ZC3H11C, ZC3H12B, ZNF223,
ZNF44, ZNF534, ZNF831
